MF63
Homo sapiens, Harmonizome dataset DeepCoverMOA Drug Mechanisms of Action

Link: https://pubchem.ncbi.nlm.nih.gov/compound/16070041
Set type: drug perturbation
Association: gene-small molecule associations by differential expression of gene following small molecule perturbation
Measurement: protein expression by mass spectrometry

High expression (99):
KMT2B, SP110, GVINP1, ELAPOR2, KSR2, ADIPOR1, ADCY9, NR1D2, CYBRD1, ANKRD36C, MT2A, SIRT2, PLEKHN1, ZNF444, RIOX1, KCTD18, TOMM40L, GRHL1, DGKH, THEMIS2, PRKRIP1, RAET1G, GMCL2, MT1L, FAM110C,
PLIN2, ALG11, GEN1, RFLNB, MT1X, DGKE, SLC41A3, PLEKHG4, CLCN2, SLC30A1, NHSL1, ACVR1B, SEMA6B, ICAM5, TTC31, AXIN2, EPM2AIP1, MT1E, USP31, TMEM41B, TMEM135, PET100, MRPL35, CRIM1, AHR,
ZNF397, ZBTB7B, ZC3H12C, AREG, MYORG, PIGL, ALDH3B1, TIPE1, KIFC3, RETREG2, ZNF771, CPN1, CDC50A, PDZD11, ZC3H10, TOP1MT, PHLPP2, CNTNAP3, RGS12, BRD8, KHNYN, OSBPL7, RBPJL, MMP15, PHLDB3,
UGCG, DCLRE1B, SLC5A3, CDK10, DENND3, IGSF8, ZNF335, SDCCAG8, PLEK, RETSAT, CEP128, HSPBAP1, CCN2, TNS2, MRM2, NUS1, DIP2C, MYH2, COL13A1, WNK2, ENGASE, FIRRM, FAM199X, MTRES1

Low expression (99):
- ALMS1 (ALMS1 centrosome and basal body associated protein)
- FDFT1 (farnesyl-diphosphate farnesyltransferase 1)
- CELSR3 (cadherin EGF LAG seven-pass G-type receptor 3)
- TCIRG1 (T cell immune regulator 1, ATPase H+ transporting V0 subunit a3)
- BAG4 (BAG cochaperone 4)
- ZNF799 (zinc finger protein 799)
- GRAMD1A (GRAM domain containing 1A)
- RNF145 (ring finger protein 145)
- SGCE (sarcoglycan epsilon)
- SAYSD1 (SAYSVFN motif domain containing 1)
- ABHD17C (abhydrolase domain containing 17C, depalmitoylase)
- TMX2 (thioredoxin related transmembrane protein 2)
- HMGCR (3-hydroxy-3-methylglutaryl-CoA reductase)
- ADM (adrenomedullin)
- RNF130 (ring finger protein 130)
- SQLE (squalene epoxidase)
- MIEN1 (migration and invasion enhancer 1)
- USP30 (ubiquitin specific peptidase 30)
- PTRHD1 (peptidyl-tRNA hydrolase domain containing 1)
- CYLD (CYLD lysine 63 deubiquitinase)
- APOL2 (apolipoprotein L2)
- SLC6A6 (solute carrier family 6 member 6)
- ZNF689 (zinc finger protein 689)
- SLC39A10 (solute carrier family 39 member 10)
- DTD2 (D-aminoacyl-tRNA deacylase 2)
- RASGRP2 (RAS guanyl releasing protein 2)
- FAN1 (FANCD2 and FANCI associated nuclease 1)
- FNTB (farnesyltransferase, CAAX box, subunit beta)
- SETD5 (SET domain containing 5)
- FADS1 (fatty acid desaturase 1)
- TMEM222 (transmembrane protein 222)
- MYL9 (myosin light chain 9)
- DBI (diazepam binding inhibitor, acyl-CoA binding protein)
- ATP6V1F (ATPase H+ transporting V1 subunit F)
- SNTB1 (syntrophin beta 1)
- RNF13 (ring finger protein 13)
- LAMA3 (laminin subunit alpha 3)
- CYB5A (cytochrome b5 type A)
- TESK1 (testis associated actin remodelling kinase 1)
- ARHGEF10L (Rho guanine nucleotide exchange factor 10 like)
- UBE2W (ubiquitin conjugating enzyme E2 W)
- TINAGL1 (tubulointerstitial nephritis antigen like 1)
- PDGFRL (platelet derived growth factor receptor like)
- NUCB1 (nucleobindin 1)
- C2orf42 (chromosome 2 open reading frame 42)
- ZNF658 (zinc finger protein 658)
- BID (BH3 interacting domain death agonist)
- GLRX5 (glutaredoxin 5)
- LCORL (ligand dependent nuclear receptor corepressor like)
- BRCA2 (BRCA2 DNA repair associated)
- COMMD6 (COMM domain containing 6)
- RNF126 (ring finger protein 126)
- IRF2 (interferon regulatory factor 2)
- MSMO1 (methylsterol monooxygenase 1)
- DPY30 (dpy-30 histone methyltransferase complex regulatory subunit)
- MED22 (mediator complex subunit 22)
- CDC14A (cell division cycle 14A)
- KCTD12 (potassium channel tetramerization domain containing 12)
- REEP3 (receptor accessory protein 3)
- PRKX (protein kinase cAMP-dependent X-linked catalytic subunit)
- HMGCS1 (3-hydroxy-3-methylglutaryl-CoA synthase 1)
- DESI2 (desumoylating isopeptidase 2)
- ITGB2 (integrin subunit beta 2)
- SLC1A3 (solute carrier family 1 member 3)
- BRK1 (BRICK1 subunit of SCAR/WAVE actin nucleating complex)
- ZNF888 (zinc finger protein 888)
- PPM1L (protein phosphatase, Mg2+/Mn2+ dependent 1L)
- CDC42EP2 (CDC42 effector protein 2)
- GLDC (glycine decarboxylase)
- HLA-F (major histocompatibility complex, class I, F)
- TPM3 (tropomyosin 3)
- BCL10 (BCL10 immune signaling adaptor)
- LTBP3 (latent transforming growth factor beta binding protein 3)
- MAPKAPK5 (MAPK activated protein kinase 5)
- RBM15B (RNA binding motif protein 15B)
- AKAP12 (A-kinase anchoring protein 12)
- NFYB (nuclear transcription factor Y subunit beta)
- CYP4F22 (cytochrome P450 family 4 subfamily F member 22)
- LMBR1 (limb development membrane protein 1)
- EIF4EBP2 (eukaryotic translation initiation factor 4E binding protein 2)
- LENG9 (leukocyte receptor cluster member 9)
- TPM4 (tropomyosin 4)
- TNK2 (tyrosine kinase non receptor 2)
- IGF1R (insulin like growth factor 1 receptor)
- TOB2 (transducer of ERBB2, 2)
- RIPK4 (receptor interacting serine/threonine kinase 4)
- COQ9 (coenzyme Q9)
- PCMTD2 (protein-L-isoaspartate (D-aspartate) O-methyltransferase domain containing 2)
- GLRX (glutaredoxin)
- CERS4 (ceramide synthase 4)
- TPM2 (tropomyosin 2)
- UBE2C (ubiquitin conjugating enzyme E2 C)
- AKT1S1 (AKT1 substrate 1)
- SLC25A46 (solute carrier family 25 member 46)
- EYS (EGF-like photoreceptor maintenance factor)
- TLE1 (TLE family member 1, transcriptional corepressor)
- PEX5 (peroxisomal biogenesis factor 5)
- ATP5PF (ATP synthase peripheral stalk subunit F6)
- NMI (N-myc and STAT interactor)
